Organism: Homo sapiens
Source: Enrichr library LINCS L1000 Chem Pert
Set type: genes differentially expressed after treatment with a drug or compound
Resource: https://clue.io/

Up-regulated or higher (130):
ABAT ABCA1 ABCA4 ABHD2 ACTG1 ACTL7A ADAMTS7 ADCYAP1 ADRA1A AHNAK ALDH3A1 ALDOB ALX3 AMACR AMHR2 ANP32A AP2S1 APAF1 APEH APOB APOE AQP1 ARHGAP28 ASAP3 ASB4
ASMTL ASRGL1 ATN1 ATXN10 BDH2 BHLHE40 BIRC5 BRCA2 BSPRY BTF3P11 CA4 CACNB2 CAPZA2 CBX3 CCL25 CCR9 CDC40 CDH3 CDHR1 CFH CGGBP1 CLDN7 CNMD CNTNAP2 CPNE6
CPOX CTRB2 DDB1 DDIT4 DDX31 DDX3X DGAT1 DICER1 DIPK2B DLEC1 DMD DOC2B DPM2 DPYSL3 DTL DYNC1I1 EED EIF4E2 EIF6 EMC7 EPHA3 EPS8 ERLIN1 ESR1 FAM149B1
FECH FERMT2 FKBP1A FN1 FOXC2 FOXO1 GABRP GPR22 GYS1 H4C5 HDAC6 HEMK1 HHLA1 HNF4G HNRNPH3 HSD17B11 HSPH1 HTR5A HUS1 IFT81 IGHM IL16 INHBE INPP1 ITGA2B
ITPK1 LAMA2 LINC00472 MAPRE3 MCM3 MVB12B NOSIP NR0B1 NR0B2 NR2F6 NREP NTRK2 OGT PIP4K2A PMM2 PRNP PRPF18 PTK2B RB1 SH3BP5 SMC1A SYNGR3 SYNRG TBC1D1 UBE2C
UBQLN2 UTP14A UTP25 VIPAS39 WASHC3

Down-regulated or lower (165):
COPS7B, NQO2, FOXJ1, COL5A1, ADI1, DYRK1B, DENR, ACOX1, CD3E, PPFIBP2, DUSP22, EGFR, GID8, CCNC, JUN, COQ8A, PTPN21, C14orf93, ID3, DCK, DIDO1, TMED10, GMNN, CTDSP1, ATP8A1,
XBP1, CSGALNACT2, STAMBP, CD47, NGRN, ACO2, REX1BD, CUL4B, ARHGDIB, PDLIM2, AKT1, CLTA, HGF, EIF3M, EIF5A, AMOT, NFATC4, APPBP2, ALMS1, CD84, GTPBP4, CREBBP, OXCT1, CDH18, RALB,
RGS2, APIP, GPATCH3, CENPA, SMAD3, GTF2A1, COCH, CHRNA4, DECR1, PPIA, ELK1, CRYBB1, TRIM2, FLJ20712, ATXN2L, NUS1P3, CHRNA3, ARHGAP28, CCL18, HROB, ATM, CD300A, ITGB5, CIB2, DAXX,
CD82, CFLAR, CLPX, CTAG2, GRK3, BIRC2, CA12, ARHGAP12, GRM1, SNX6, TP53BP1, GPER1, KIFBP, COA1, FGA, TSKU, RPN1, NKAPD1, MAPKAPK2, BBIP1, ITGB2, ELOC, ACTG1, CBFA2T2, GTF2H3,
CDH2, GRK5, MYL9, CDKL5, PARM1, GADD45B, BCAP29, CASQ2, CREM, CD226, DFFB, DDX54, C2CD2, CXCR3, TSPAN3, CCNI, NUP133, ESPN, ITGA8, WASF3, DDX19A, OXA1L, EPS8L2, MFNG, ATP5PF,
ANKRD27, DKK3, BRD4, LSR, DNAH3, ID4, PPIG, ATP6V0A1, ATF7IP, CD86, ANGEL2, GAB2, CTDP1, ATP2A3, ATP5MJ, CTTN, GRN, VCL, CD4, RECK, NOTCH1, ITIH4, BTN3A1, TOR1A, ZDHHC6,
RADX, AKR1C1, FLAD1, POP4, GJD2, COPS8, NAXD, ATP6V0E1, GORASP2, CIZ1, COPB2, ASB1, GPLD1, CLEC7A, CALM1

Gene set: CPC004 HA1E 24H-nsc 663284-10.0
